Organism: Homo sapiens
Source: Harmonizome dataset LINCS L1000 CMAP Chemical Perturbation Consensus Signatures
Set type: small molecule perturbation
Association: gene-small molecule associations by differential expression of gene following small molecule perturbation
Measurement: gene expression by L1000 assay

Increased expression (200):
CSF1R CLCA1 PRUNE2 ADGRL2 TOP2A CDC23 PCSK1 TMEM255A TYROBP ARHGDIB GSTA4 ATOH1 RECQL NOX1 SPINK4 KIF20A RNF128 SIGLEC1 TEX15 CPNE3 FBXO3 PDGFD PLAG1 PGRMC1 LILRB4
NAP1L3 RHOT1 GSTZ1 DCHS1 ARMC8 VAMP1 TEFM MEG3 MGAT4A LAT2 SPATA6 CERS4 MED1 MUC2 SYNJ2BP SMPDL3A APOE EPB41L3 METTL17 MARCHF3 UGT2A3 IFI44 SNX10 TBC1D8B RAD51AP1
NDRG4 ACE2 ANKRD49 GPRASP1 YARS2 USP33 CEP15 TDRD7 TOGARAM1 CEP70 FABP2 PANX1 SDF2 ZBED8 TOR1AIP1 VPS8 DBR1 TOX KLHL4 KIF20B SYPL1 NDUFA9 SATB1 TBC1D31 A2M
MINDY1 FAIM2 SPRING1 TAF7 SLC35A1 FAM163A SKP2 CATSPERB LOC730101 GPC4 PSMD3 LIPG TASOR LPAR6 PCSK2 C2CD5 MAPK10 SLF2 CEP43 AP5M1 MICU2 NPTX2 CENPE CD164 RADX
CYTH4 PRMT2 GIPC2 CREG1 CAMTA1 LEPROT PARM1 GINS3 ASTN2 MUC3A MOAP1 ABHD6 USP18 NOX4 CCL24 KIF15 SENP5 CYP11B1 OSTM1 CD46 CSF2RA PCNX4 M6PR RSRP1 CDC27
ALDH9A1 PPP1R14D PRPSAP2 ANGPTL4 FAM13B FOXN2 BIRC2 TMEM135 PARL C1QA ZNF451 HSPA4L FCER1G PPIP5K1 ITIH5 FAR2 ACYP1 TWF1 OAS1 ATG10 RIN2 ERGIC2 ZNF432 CCDC15 C1QB
ZNF23 ITM2B NR2C1 NUSAP1 ZNF468 SH3BGRL SDHA IFI44L PPFIBP1 MTR ZFP30 VSTM4 MED21 XAF1 GATC CDH2 SERPINB9 FXR1 TSHB TERF1 ZNF85 BBOX1 CAND1 RNGTT TRPC6
NR1H4 MCCC1 IFT20 GREM1 CYP19A1 DEGS1 DYNC1LI2 RNF186 MICALL2 VPS33A HMMR NDUFA5 SNAP91 GAP43 CKAP2 GALNT8 KCNJ14 NOL11 CREBL2 COL21A1 PPP2R2B INHA LRRC37A3 NEFM RGS5

Decreased expression (211):
IL5RA, PDXK, ENTPD3, PORCN, HK1, KHNYN, DVL1, EML3, SERTAD3, EPCAM, DKK1, ELF3, ENO3, AIMP2, CES1, ZNRD2, MICAL2, CDA, AKR1C2, DHPS, PKP4, HDGF, SLC43A3, SFN, LAPTM4B,
FHL3, PACS1, SLC39A4, APOH, C11orf24, HPS4, ANXA11, CAMTA2, RFX3, NOP14, RIPOR1, ALDH3A1, NADK, CSTPP1, DTNB, RPL3L, GPN2, HOXC13, ALPG, MYOZ1, GALE, AKR1C1, DNASE1L1, GABRP, AVEN,
SLC6A9, GRM1, CLUH, IGF1R, LGALS14, SKI, PRELP, STC2, KRT5, OR1F2P, PROC, KRT4, FOLR1, P4HA2, FBXO7, ADH7, DPH2, SLPI, CNKSR1, CAMSAP1, TGM3, SEC14L1, CTC1, SCRN1, MAGEC1,
KLC2, CENPB, GORASP1, PYGM, CBS, STATH, ANKRD40, B4GALT1, KIF26B, TCF4, CLMN, UBL4A, MOK, PLEKHA6, POMZP3, GTF3C5, CCDC85B, IL4, C11orf68, CD40LG, NF2, TRIM16, CDC42EP2, FGFR3, TWNK,
HOXA1, ALPP, STK24, CCT6A, CELP, EHD1, PKP1, CYP4F11, SLC5A2, CDK16, DLX5, TRAF3, AHSG, CTIF, SPCS3, SLC66A2, JPT2, GSTO1, ELL, PDLIM1, AANAT, RHOD, TCEAL4, SLC20A1, FOSL1,
EIF4EBP1, MYRF, TALDO1, THSD4, SPANXD, GABRA3, PGD, PDE4A, RNF141, DENND4B, TSPAN14, PES1, IRAK1, PITPNA, DOCK5, CIDEC, MECP2, SOCS2, PRB3, GATA1, DGKA, NXN, LRP1, FXYD3, RFPL2,
UPK1B, NUDC, TEX261, NFKBIE, G6PD, UBXN1, FSTL4, JAG2, ATIC, MTCH2, MPPED1, TSKU, REC8, PDLIM2, EREG, CR1, SIM2, PDLIM7, F2, RTL8A, MPRIP, SLC29A2, PCK2, BAIAP2, DDX54,
PRSS21, MGMT, PTPN18, PARVB, PACS2, GSTM5, SLC19A1, XYLB, HSPB7, ALDH3B1, CYP2C9, EFHC1, WNT5B, SHMT2, PRELID3A, GPAA1, MAFG, TANC2, OPLAH, AGPAT2, MACROD1, EGR1, SCGB1A1, EPHX1, PTPN14,
PDE6H, ASMTL-AS1, NUP93, SERPINA10, F9, SLC2A8, CFD, ZIC1, LINC01963, SDC4, STAMBP

Gene set: BRD-K75360899
